# APOBEC3A

Organism: Homo sapiens
Source: Harmonizome dataset CM4AI KOLF21J CRISPRi Gene Perturbation Atlas
Set type: gene perturbation
Association: gene-gene perturbation associations by differential expression of gene A following perturbation of gene B
Measurement: gene expression by RNA-seq

apolipoprotein B mRNA editing enzyme, catalytic polypeptide-like 3A. This gene is a member of the cytidine deaminase gene family. It is one of seven related genes or pseudogenes found in a cluster, thought to result from gene duplication, on chromosome 22. Members of the cluster encode proteins that are structurally and functionally related to the C to U RNA-editing cytidine deaminase APOBEC1. The protein encoded by this gene lacks the zinc binding activity of other family members. The protein plays a role in immunity, by restricting transmission of foreign DNA such as viruses. One mechanism of foreign DNA restriction is deamination of foreign double-stranded DNA cytidines to uridines, which leads to DNA degradation. However, other mechanisms are also thought to be involved, as anti-viral effect is not dependent on deaminase activity. Two transcript variants encoding different isoforms have been found for this gene. [provided by RefSeq, Jul 2012] (NCBI Entrez Gene Database, 200315)

Increased expression (202):
LRRD1, DAPP1, FOXR1, ARHGAP36, MYCT1, HCRTR2, SLC39A5, BSX, SAMM50, GJB5, OR2AG1, CLEC19A, CLEC12A, ASB15, CARD18, PRICKLE4, KRT27, RASSF10, RRAD, AZGP1, TDRD9, GMFG, ETV7, CSNK2A3, TNFSF9,
IL18R1, STEAP4, CAMK1G, ANXA2R, CHTF8, SPHK1, GALR3, MRC1, TMEM71, LRRC10B, SOWAHB, GNRHR, HEPHL1, MUC21, HBM, KRT72, NFE2, CIMIP2C, ST6GALNAC1, CD300LF, MYH7, MYH2, MYPN, SPATA25, MAGIX,
VSIG8, EIF2S3B, CCN3, TCIM, PRR20G, C1orf232, LOC124906010, ZNF593OS, C20orf204, EZHIP, RTL5, CALHM5, GATA4, SLC22A8, WNT11, PTPRH, RHOXF2, NKX2-6, FAM3D, RAET1E, LOX, GJA3, IL31RA, GAST, ANXA10,
IL1R1, MTMR11, CCR4, CREB3L3, C1QTNF9, CFAP45, CACNA1S, PTP4A1, ELF4, AREG, ALOXE3, NOX1, PRR35, CYSLTR1, VSTM1, ANKRD63, CPSF4L, CTAGE4, THTPA, SYNE3, CLDN34, KLF2, ZNF703, GSTA2, BCO1,
RSAD2, OR1B1, DUOX2, HLA-DQA2, MCCD1, VWA7, ENTPD8, ANKRD20A1, ZNF596, CLEC4C, FSHR, SH2D4B, CHRNA6, SAMD5, CALHM1, CALHM3, CRTAM, GOLGA6C, RNASE13, KLHL41, BPIFA3, DCST1, GPBAR1, CD80, MYLK2,
POU4F1, RTN4RL1, ANKRD1, PAX6, THEM5, CCNO, KCTD4, ANGPTL3, LAMB3, LY6G6C, CHRDL2, VTCN1, PPEF2, SPHKAP, ACSM4, PRSS33, SOSTDC1, GPR62, C9orf57, EPO, CAPN11, B3GNT2, LRRC37A, KIF27, CCDC12,
C1orf53, IER5L, MOB4, PSORS1C1, NEURL1B, KCNH5, TMEM160, ASNS, SS18L1, ZNF763, RFX3, ARL4A, ELOVL1, DNAI7, GGACT, GPR78, MOB3C, DAXX, LGALS7B, ZNF568, PRR15L, THBS4, ADCY10, PPARG, IL20RB,
ZNF292, UTP3, RTL10, SUDS3, WAPL, GRID2, HGS, OTUD6B, PCDH7, ZC3HAV1, WWTR1, ALCAM, PDE9A, DCAF8, DCUN1D4, CEP135, SLC35F2, CHRNA7, GPC4, POLR3F, GALNT11, POLR1E, PRIMA1, SMU1, SMARCA5,
ACADSB, CDH20

Decreased expression (102):
- C3orf62 (chromosome 3 open reading frame 62)
- TNFRSF13C (TNF receptor superfamily member 13C)
- ADH5 (alcohol dehydrogenase 5 (class III), chi polypeptide)
- PRDX4 (peroxiredoxin 4)
- SLC2A9 (solute carrier family 2 member 9)
- SLITRK3 (SLIT and NTRK like family member 3)
- SYCP3 (synaptonemal complex protein 3)
- C17orf78 (chromosome 17 open reading frame 78)
- ICAM5 (intercellular adhesion molecule 5)
- RSPH1 (radial spoke head component 1)
- BCAS1 (brain enriched myelin associated protein 1)
- LRRC61 (leucine rich repeat containing 61)
- SFTPD (surfactant protein D)
- TMEM151A (transmembrane protein 151A)
- C1orf116 (chromosome 1 open reading frame 116)
- DEUP1 (deuterosome assembly protein 1)
- TBC1D3L (TBC1 domain family member 3L)
- TSPAN1 (tetraspanin 1)
- POU2F3 (POU class 2 homeobox 3)
- GPR83 (G protein-coupled receptor 83)
- IMPG1 (interphotoreceptor matrix proteoglycan 1)
- ZNF98 (zinc finger protein 98)
- HRH1 (histamine receptor H1)
- AKAP14 (A-kinase anchoring protein 14)
- PRSS51 (serine protease 51)
- DUSP26 (dual specificity phosphatase 26)
- INSM1 (INSM transcriptional repressor 1)
- PIH1D2 (PIH1 domain containing 2)
- GSTT2B (glutathione S-transferase theta 2B)
- OAZ3 (ornithine decarboxylase antizyme 3)
- KLK6 (kallikrein related peptidase 6)
- SLC17A8 (solute carrier family 17 member 8)
- ANKRD55 (ankyrin repeat domain 55)
- AKR7A3 (aldo-keto reductase family 7 member A3)
- ITGA11 (integrin subunit alpha 11)
- RHOU (ras homolog family member U)
- KLRB1 (killer cell lectin like receptor B1)
- H4C6 (H4 clustered histone 6)
- BTBD17 (BTB domain containing 17)
- GABARAP (GABA type A receptor-associated protein)
- KCNIP2 (potassium voltage-gated channel interacting protein 2)
- SIK1 (salt inducible kinase 1)
- CDH24 (cadherin 24)
- MINDY2 (MINDY lysine 48 deubiquitinase 2)
- DSG2 (desmoglein 2)
- QTRT1 (queuine tRNA-ribosyltransferase catalytic subunit 1)
- H2AC16 (H2A clustered histone 16)
- MICALL1 (MICAL like 1)
- TTLL10 (tubulin tyrosine ligase like 10)
- ZNF580 (zinc finger protein 580)
- CAMSAP2 (calmodulin regulated spectrin associated protein family member 2)
- MXD4 (MAX dimerization protein 4)
- CIAO1 (cytosolic iron-sulfur assembly component 1)
- POP7 (POP7 ribonuclease P/MRP subunit)
- MRPL42 (mitochondrial ribosomal protein L42)
- PNMA6A (PNMA family member 6A)
- SLC7A2 (solute carrier family 7 member 2)
- MIS18A (MIS18 kinetochore protein A)
- RP1L1 (RP1 like 1)
- KCNAB1 (potassium voltage-gated channel subfamily A regulatory beta subunit 1)
- ZNF365 (zinc finger protein 365)
- PGM3 (phosphoglucomutase 3)
- RAB24 (RAB24, member RAS oncogene family)
- GSK3B (glycogen synthase kinase 3 beta)
- PPIL3 (peptidylprolyl isomerase like 3)
- SERPING1 (serpin family G member 1)
- DNAJA3 (DnaJ heat shock protein family (Hsp40) member A3)
- CYP2S1 (cytochrome P450 family 2 subfamily S member 1)
- TAF6L (TATA-box binding protein associated factor 6 like)
- RXFP1 (relaxin family peptide receptor 1)
- ALDH1L1 (aldehyde dehydrogenase 1 family member L1)
- TNK1 (tyrosine kinase non receptor 1)
- EIF4EBP3 (eukaryotic translation initiation factor 4E binding protein 3)
- SMIM31 (small integral membrane protein 31)
- PHLPP2 (PH domain and leucine rich repeat protein phosphatase 2)
- ANKRD29 (ankyrin repeat domain 29)
- SORCS3 (sortilin related VPS10 domain containing receptor 3)
- YAE1 (YAE1 maturation factor of ABCE1)
- GSTA4 (glutathione S-transferase alpha 4)
- PUF60 (poly(U) binding splicing factor 60)
- ZNF669 (zinc finger protein 669)
- PTK2 (protein tyrosine kinase 2)
- PDCD6 (programmed cell death 6)
- EPHA6 (EPH receptor A6)
- DPYD (dihydropyrimidine dehydrogenase)
- CALY (calcyon neuron specific vesicular protein)
- BUD23 (BUD23 rRNA methyltransferase and ribosome maturation factor)
- SNX32 (sorting nexin 32)
- ISCA2 (iron-sulfur cluster assembly 2)
- OSTC (oligosaccharyltransferase complex non-catalytic subunit)
- MRPL37 (mitochondrial ribosomal protein L37)
- TIE1 (tyrosine kinase with immunoglobulin like and EGF like domains 1)
- AHNAK2 (AHNAK nucleoprotein 2)
- ITM2B (integral membrane protein 2B)
- DDX39B (DExD-box helicase 39B)
- LACC1 (laccase domain multifunctional purine nucleosidase 1)
- PILRB (paired immunoglobin like type 2 receptor beta)
- FAHD2B (fumarylacetoacetate hydrolase domain containing 2B)
- SFI1 (SFI1 centrin binding protein)
- RNF5 (ring finger protein 5)
- SLC16A12 (solute carrier family 16 member 12)
- ANKRD46 (ankyrin repeat domain 46)
